# CRCGN015_HEPG2_48H:F06

Organism: Homo sapiens
Source: Harmonizome dataset Carcinogenome Chemical Perturbation Carcinogenicity Signatures
Set type: small molecule perturbation
Association: gene-small molecule perturbation associations by differential expression of gene following small molecule perturbation
Measurement: gene expression by L1000 assay

BRD-K63993117 11.39 um perturbation at 48 h in HEPG2 (Carcinogenome)

Increased expression (7):
- MCOLN1 (mucolipin TRP cation channel 1)
- GRB10 (growth factor receptor bound protein 10)
- CCDC92 (coiled-coil domain containing 92)
- SSBP2 (single stranded DNA binding protein 2)
- ABCC5 (ATP binding cassette subfamily C member 5)
- ILK (integrin linked kinase)
- PIGB (phosphatidylinositol glycan anchor biosynthesis class B)

Decreased expression (13):
- DHRS7 (dehydrogenase/reductase 7)
- CCNB2 (cyclin B2)
- CTNNAL1 (catenin alpha like 1)
- DUSP6 (dual specificity phosphatase 6)
- MACF1 (microtubule actin crosslinking factor 1)
- YARS2 (tyrosyl-tRNA synthetase 2)
- HPRT1 (hypoxanthine phosphoribosyltransferase 1)
- C2CD5 (C2 calcium dependent domain containing 5)
- DNM1L (dynamin 1L)
- PLS1 (plastin 1)
- PSMD5 (proteasome 26S subunit, non-ATPase 5)
- MT1X (metallothionein 1X)
- BMAL2 (basic helix-loop-helix ARNT like 2)
